Organism: Homo sapiens
Source: Enrichr library RNAseq Automatic GEO Signatures Human
Set type: genes differentially expressed between conditions of a GEO RNA-seq study

Up-regulated or higher (250):
AAK1 ABCA7 AC010970.2 ACADVL AKAP8L ANKHD1 ANKRD11 ANKRD12 ANKRD13D ANKRD18B ANKRD30BL ANKRD36 ANKRD36B ANKRD36C ARHGAP4 ARHGAP45 ARID4A ARL6IP4 ARMH1 ASS1 ATG16L2 ATP13A1 ATP5F1D ATP5F1E ATP5IF1
ATP5MC2 AZU1 BAX BOD1L1 BRAF BRAT1 BRD4 BRD9 BTBD9 CARD9 CC2D1A CCAR1 CCDC85B CCDC88B CCS CDK10 CDK5RAP3 CDT1 CHTF18 CIRBP CITED4 CLASRP CLEC11A CLSPN CPSF1
CSKMT CSPP1 CWF19L2 CXXC1 D2HGDH DAGLB DGAT1 DNAJC2 DPP7 DUSP6 EGR1 EHBP1L1 EIF2S2 EIF5B ELANE ESF1 ETFB FAM133B FBXO15 FCHO1 FGF23 FOS FTL GADD45B GADD45GIP1
GIGYF1 H1-10 H2BC18 H2BC8 H4C1 H4C11 HDAC10 HES1 HLA-V HOOK2 HSPA1A HSPA1B HSPB1 ID2 IER2 IER5 IFITM2 IGHVII-30-43 INTS6 INTU JUN JUNB JUND KIFC2 KLF6
KMT2E KRI1 LARP7 LENG8 LIMD2 LRRC45 LSM7 LUC7L3 MAN2C1 METTL26 MIB2 MICAL1 MIPOL1 MPHOSPH8 MRC2 MTRFR MTRNR2L12 MYO15B MYO1F MYO1G MZF1 MZT2B NACA NAPRT NCF4
NCOR1 NDUFS6 NDUFS7 NOP53 NOP58 NOPCHAP1 NPIPA1 NRDE2 NSRP1 NUDT1 NXF1 OBSL1 OSCAR PABPN1 PCSK5 PFN1 PGGHG PGLS PGPEP1 PHGDH PIDD1 PIEZO1 PILRB PITX1 PLCG2
PLEKHJ1 PLLP PLPPR3 PNISR PNKP PNN PNPLA2 POLD1 PPEF2 PPP1R12C PPP1R15A PRRC2C PRTN3 PTOV1 PUS1 QTRT1 RAB11B RASGRP2 RBBP6 RBM25 RECQL4 REX1BD RGS16 RHOT2 RHPN1
RIMBP3C RNASEK RPL11 RPL13A RPL18A RPL23A RPL28 RPL3 RPL36A RPL37 RPL37A RPL8 RPLP1 RPLP2 RPS11 RPS12 RPS15 RPS16 RPS17 RPS19 RPS2 RPS23 RPS28 RPS29 RPS2P5
RSF1 RTF1 RUNX1 SACK1A SELENOO SEM1 SF3A2 SLC33A2 SLC3A2 SLC75A1 SLTM SNHG32 SNRNP70 SON SOX4 SPNS3 SPPL2B SPTLC3 SSBP4 STXBP2 SUGP2 SYF2 SYTL1 TCIRG1 TECR
TELO2 TENT5A TESC TFPI TMEM259 TMSB10 TSPO TTF1 TUBGCP6 U2AF1L4 UBA52 UBC UBXN11 UNC93B1 UPF2 UPF3B VPS28 WASH3P WDR74 WDR83OS XAF1 YBX1 YJU2B ZFHX3 ZFP36

Down-regulated or lower (250):
ABCB10, ACTG1, ACTR2, ACTR3, AK2, APEX1, ARL6IP1, ARL6IP5, ARPC5, ATP5F1A, ATP5F1B, ATP5F1C, ATP5PB, B2M, BCLAF1, BZW1, C1QBP, CALM2, CALR, CANX, CAP1, CAPRIN1, CAPZA1, CAT, CCNA2,
CCNB1, CCNG1, CCT2, CCT3, CCT4, CCT5, CCT6A, CCT7, CCT8, CDC42, CDC50A, CHCHD2, CIAO2A, CLIC1, CLTC, CMPK1, CNBP, COX7B, CSDE1, CSE1L, CYCS, CYRIB, DDX21, DDX5, DEK,
DHX15, DHX9, EEF1A1, EEF1B2, EEF1G, EID1, EIF1AX, EIF2S1, EIF3E, EIF4A1, EIF4B, EIF4G2, ELF1, EMB, ENO1, ESYT2, FAM107B, FDFT1, FGL2, G3BP1, GAPDH, GDI2, GHITM, GOLGA8N, GRB2,
GSPT1, H3-3A, HADHA, HMGB1, HMGN2, HMMR, HNRNPA2B1, HNRNPA3, HNRNPC, HNRNPF, HNRNPH1, HNRNPK, HNRNPU, HSP90AB1, HSP90B1, HSPA4, HSPA5, HSPA8, HSPA9, HSPD1, ILF2, IPO5, IRF8, KPNA2, LAMP2,
LCP1, LDHA, LDHB, LRPPRC, LYPLA1, LYZ, M6PR, MACROH2A1, MAD2L1, MAPRE1, MAT2A, MATR3, MBNL1, MCM4, MCM6, MCMBP, MOB1A, MS4A3, MS4A6A, MSN, MT-ATP6, MT-CO1, MT-CO2, MT-CO3, MT-CYB,
MT-ND1, MT-ND2, MT-ND3, MT-ND4, MT-ND5, MT-ND6, MTDH, MYB, NDUFB5, NDUFB9, NPM1, NUCLEOLIN, ODC1, P4HB, PA2G4, PABPC1, PAICS, PAPOLA, PCNA, PDIA6, PGAM1, PGK1, PKM, PNP, PNRC2,
PPA1, PPP1CC, PPT1, PRDX3, PREB, PSMA2, PSMA4, PSMA6, PTGES3, PTMA, RAD21, RAN, RBM3, RBMX, RNF138, RPL12, RPL15, RPL17, RPL21, RPL23, RPL26, RPL27, RPL29, RPL31, RPL34,
RPL35A, RPL36, RPL39, RPL4, RPL41, RPL5, RPL6, RPL7, RPL7L1, RPL9P8, RPLP0, RPS10, RPS14, RPS15A, RPS25, RPS3, RPS3A, RPS5, RPS6, RPS7, RPS8, RPSA, RSL1D1, RSL24D1, SCD,
SELENOF, SEPHS2, SERBP1, SET, SF3B1, SLC44A1, SNRPB, SQLE, SRGN, SRP72, SRP9, SRSF3, SSR1, ST13, STK26, STMN1, STT3B, SUB1, SUMO2, SYNCRIP, TFRC, TMED10, TMEM123, TMPO, TMSB4X,
TMX1, TOMM20, TOP2A, TPI1, TPM3, TPT1, TUBA1B, TUBA1C, TUBB, TUBB4B, UBA2, UBE2D3, UGP2, UQCRC2, VCP, VDAC3, VPS35, XBP1, XPO1, XRCC5, XRCC6, YWHAE, YWHAQ, YWHAZ, ZFR

Set: Discovery Pan-Histone Acetyltransferase Antitumor GSE104522 1
Study: GSE104522
